Set: CDC7
Species: Homo sapiens
Database: Harmonizome dataset CM4AI KOLF21J CRISPRi Gene Perturbation Atlas
Description: cell division cycle 7. This gene encodes a cell division cycle protein with kinase activity that is critical for the G1/S transition. The yeast homolog is also essential for initiation of DNA replication as cell division occurs. Overexpression of this gene product may be associated with neoplastic transformation for some tumors. Multiple alternatively spliced transcript variants that encode the same protein have been detected. [provided by RefSeq, Aug 2008] (NCBI Entrez Gene Database, 8317)
Set type: gene perturbation
Association: gene-gene perturbation associations by differential expression of gene A following perturbation of gene B
Measurement: gene expression by RNA-seq

Increased expression (362):
FSCN3, ZKSCAN4, FAM124B, C3orf70, ZNF576, UBXN8, FRRS1L, IBA57, C1QTNF3, FYCO1, RBMS3, WNT16, SLC2A6, DMRTA1, ZXDA, APC2, ZNF354B, PRSS35, TEF, SLC22A6, STEAP1, C6orf89, ZNF34, RASIP1, EYA2,
TGFB2, CACNB2, PPP1R3D, LHCGR, EXT1, OSBPL5, CFAP100, PSMB8, GCNA, CNBD1, ARHGAP45, GPC1, KLC2, PBLD, SPATA12, NBPF26, CHRNB1, PIP5K1A, BTNL9, BGLAP, ZFHX4, PLK2, CATSPERG, CD163L1, IPO13,
CLTB, TGFB3, SMAP1, SCGB3A2, TNFRSF6B, SYBU, SPINK2, CLBA1, MTERF4, ZFP57, SPACA6, GFRA1, PNMA2, EGFL8, THAP10, ANKRD24, CENPVL3, ENPP3, ARAP2, RELL2, MVP, TNFRSF13C, FMNL1, SLC6A1, ZBTB9,
MYO3A, SLC26A4, ALOX15, H2BC21, MOCS3, SLC35G5, ATXN7L2, PZP, COL8A2, MYBPC1, TMEM175, PSPN, LINC02560, HBA1, SH3BP5L, RAB37, HSD3B7, OLIG1, PLD5, NOL3, OLIG3, GDNF, KCNB1, G3BP2, ELMO3,
HUWE1, PMFBP1, ALKAL1, VAMP1, SNAP25, CYB561D2, ASB18, LOC107985101, ZDHHC6, LINC02798, TNK1, XCL1, ACVR1C, LINC02610, EDA, DUSP2, INSIG2, DYSF, CCDC42, SAPCD1, SAMD12, ITPR2, ARPC2, VSIG10, C3,
SCART1, SLC12A1, FAM186A, PRR15, KY, GPR34, F3, CD72, AP1G2, CLDN14, DUSP9, ELOVL2, FMO5, GSG1L, TBC1D30, SLC2A5, LAT, NEURL2, NBPF10, NBPF14, NBPF15, TTK, ST6GALNAC3, APP-DT, C6orf47,
ZNF256, STAM, COX6B2, MBD1, SHFL, TRMO, RALGDS, ISM2, CPNE9, SPDYE6, ARHGDIB, MEP1B, HELLS, TSSK3, ZER1, SBK2, PANX2, LCAT, H1-6, SEMA3B, CFAP43, PDE1B, INAFM1, ZNF572, OR2A14,
TACSTD2, DEPTOR, OR2AT4, DSCAML1, GRB2, AXDND1, FAM78A, ZSWIM3, DAP, SMOC1, NUTM2E, SRRM5, RHEBL1, RGS14, EDN3, EDA2R, CEBPA, EFCAB7, BTNL2, ETNPPL, TIGD6, TIGD4, PTF1A, HPD, TAC4,
AKNAD1, TNNI3K, FNDC1, IL17REL, DACT3, GPER1, CYP2B6, IER5L, ZNF473, ITGA5, SERPIND1, CMTM2, PLA2G4B, P2RX7, HTR2C, ECE2, MBOAT4, CCDC59, GP1BA, FOXP1, VAX2, PROSER2, ENTPD3, TYMP, B9D2,
C16orf46, DCX, GPHA2, EDC3, NAT2, CITED4, PCDHAC1, SLC22A2, CCNA1, ADAM12, PLA2G6, DRC1, GOLGA8Q, DLEC1, MYO15A, B4GALNT4, SIGLEC11, CSRNP1, ALOXE3, RUMY3, KCNT2, ISL1, FOS, TEKT3, SSC5D,
TTC17, KLK8, CCDC106, SVOP, MOB3C, APOBEC2, AGER, KIFC2, GCNT1, STOX1, ZNF233, ASNS, CFAP57, ZNF804B, ANKRD42, NKD2, FAM161A, AREG, WNK4, ETV7, NELFB, GPD2, DKK2, SPIN3, MYOZ2,
ZNF165, ALG10, MMP19, HMX3, TSFM, DNAH7, DRP2, PCDH9, OTX1, ABHD14A, SHISA7, GLIS1, CR1, NISCH, CRIP2, DPPA2, NUDT14, SHD, GNG11, SLC44A4, SLC44A3, NMNAT1, ZNF154, SLC19A3, GLRA1,
CCNK, ZNF296, LONP2, SLITRK3, REEP6, FITM2, ALDH6A1, MT1F, NBR1, ITPKA, FUT4, JPH2, NR2E3, CCDC160, IL10RA, TICAM2, TMEM45B, SLC28A1, LY6G5B, TK2, PAPPA2, PRNP, MAP1LC3A, DOK1, GUCA1B,
CLCN2, TSHR, FAM53A, ZCWPW2, KLF16, VDR, DEUP1, SLC22A3, PTPN13, CD70, TUFT1, ANKS1B, TAOK2, MINDY4, CFAP161, FZR1, EFCAB13, PAOX, SMC1B, ARHGAP27, CGREF1, ELF4, UNC93B1, ACP2, HTR3A,
ATP12A, HS3ST1, EVA1B, TMEM182, GPRIN3, BLZF1, DDX1, DBF4, PEAK1, CCNT1, TOP6BL, TGIF1

Decreased expression (222):
ATAT1, AMN1, PRRC1, PCYT1A, SLC35E2B, RHBDD3, P2RY1, RRAGA, UTP23, DEPDC4, MOSPD2, ZNF701, SALL1, CDKN2AIP, MMP17, INTS5, SLC17A5, RPL12, PARD6A, NOVA2, HAUS8, MORN2, ZNF75A, GSKIP, NAA40,
EFR3B, ZNF611, USF2, TRABD, MYO1D, CGAS, DNAJC5, MRNIP, DEMA1, PRKCZ, ESCO2, CCDC82, PFN2, SCCPDH, RPL22L1, DGUOK, VPS52, TRIM8, TRHDE, ANKRD52, DYNC2LI1, CNN3, DLST, MVB12B, TEFM,
PRTFDC1, POLD4, GDPD1, CENPE, NEXN, ELMO1, CCDC69, CZIB, PPARA, MED7, ANKRD18A, SELENOT, ZBTB49, ZUP1, C1orf198, SENP1, AKAP19, CYP1B1, H4C9, AOPEP, MAP3K21, RCBTB1, LTO1, ID4, TUBB3,
RNF41, SUMO1, SARDH, EHHADH, ANKZF1, PARP8, PRPSAP1, LPIN1, PLEKHA4, SLCO4A1, MAPDA, ZSCAN32, RNF26, ZNF860, BAK1, ARHGAP18, PACSIN1, PNPLA2, CCDC88C, F8, SH3BP2, SYK, CLGN, ARF6, NVL,
SOX9, TGIF2, RCOR1, PLEKHG2, HRH2, LYRM4, PIGN, DIP2B, ZNF226, EDARADD, PLEKHO1, SLFN12, ELOVL4, RANGRF, TTC23, FHL3, HHLA1, NRM, ZBTB8B, YRDC, KDM8, SLC12A4, PFKP, CERS1, CSNK1G3,
GABPB2, IL1RAP, TRIM21, ZNF674, ZNF675, NDUFA13, NHERF2, AS3MT, EMP2, RBAK, TMEM37, GNS, PWP2, AFF3, CBLL1, HMBS, TPD52L1, TESC, MARS2, FXR2, TUG1, PLEKHF2, PTPN23, OSBP2, HERC2,
SCN9A, RCE1, STRA6, TANK, APLP1, C8orf76, FNBP1L, ANKRD46, ZNF169, COLQ, CENPM, POLI, COL2A1, ZNF155, SUGP1, GPRC5B, KLHL25, STEAP3, CHDH, ZC3H8, ATP1A3, MTHFS, NAALAD2, CIAO1, SGTA,
AFTPH, KCNH2, CELSR3, GMPPA, DHRS3, MOB1B, WDR12, FGD4, PRKCB, RAB3GAP1, SNX6, CDCA2, CLMP, TSPAN7, TYW2, ANKRD36C, CLPB, JUP, QSOX1, TCEAL3, RPL10, MICU1, MAIP1, SLC2A11, CA5B,
NUMBL, CHRM5, MYD88, HS1BP3, BDH2, TCP10L, HEATR6, FAM131A, MYNN, STX17, PDGFA, HEXA, RNF40, MPV17L2, PDP2, TIMM23B, NARS1, DNAJC8, OPHN1, SAP18, SNX2, SLC12A2
